Organism: Homo sapiens
Source: Harmonizome dataset Tahoe Therapeutics Tahoe 100M Perturbation Atlas
Set type: drug perturbation
Association: gene-drug perturbation associations by differential expression of gene following drug perturbation
Measurement: gene expression by RNA-seq

Increased expression (100):
AKAP12, PLCB1, SVIL, SAMD4A, HIVEP2, IGF2, FAM107B, ITGA2, PDLIM5, PLOD2, ASPH, GBE1, GPC6, PAWR, HSP90AB1, DCBLD2, DSPP, CRIM1, VCL, ATXN1, ERRFI1, TRIO, EHBP1, KYNU, GRB10,
FOXP1, DST, EXT1, ABTB2, CRY1, ARIH1, AFF1, MBNL1, ANKRD1, SMURF2, IGF2BP2, ZEB1, SYNE1, LIMS1, SRGAP1, FRMD5, RUNX1, MACF1, LPP, GMDS, MBNL2, SLC38A2, GLS2, ZFAND3, ITGAV,
APLP2, VMP1, MCL1, TNS1, PITPNC1, ASAP1, RASA2, JMJD1C, ERN1, ANKRD11, RAI14, SMAD3, ITGB1, BCL2L1, MCU, EIF4G3, DIAPH1, FERMT2, CADM1, PSMD14, LCOR, ARHGAP26, ACTR3, ZSWIM6, STK17A,
MAGI2, CLIC4, USP34, TNFRSF21, AGAP1, LMCD1, ITGA6, DLC1, FKTN, MYO6, ANO6, SLC20A2, SIPA1L1, SPATS2L, TXNRD1, MKLN1, RPL14, SUPT3H, INTS6, ZNF644, FAT1, AKAP13, MTHFD1L, IMMP2L, PTPRK

Decreased expression (100):
APOB, SERPINE1, C3, APOA2, GPC3, MT2A, ACSL4, TPT1, SERPINA1, FBF1, SERPINA3, TM4SF1, FTL, RPS6, RPL35A, RPL11, GAPDH, AHSG, TIMP1, RPS24, RPLP1, RPL23, ZMYND8, A2M, RPS19,
EML4, VPS54, APOE, NDRG1, RPL37A, FN1, TMSB10, RPS8, RPL31, AMBP, SLC6A14, TRIM26, RPL34, PTMA, RRBP1, CFB, RPL9, MARCKS, ITPR2, GNAS, RPS27A, RPS13, RPLP2, ABCA1, ELL2,
LOC112694756, UBE2D2, ITIH2, CAMK2N1, TFPI, MDM2, RPLP0, RPS21, PTTG1IP, HMGA1, NCOA7, HSP90B1, RPS11, HSPD1, APOA1, MAN1A1, ARID3A, MBNL3, GDF15, PNRC1, HLF, ROBO1, NUCKS1, SLC7A2, IFITM1,
RPS29, KDM7A, RPL30, LYZ, HIF1A, TNFSF14, MAP4K4, KRT18, H1-0, ICAM1, ETFB, ISG15, RPL12, ACSS3, RPL32, HSPA5, RNF19A, ZFHX3, TGFBI, PDIA3, IGF2R, ANGPTL8, PDGFB, CPE, POLR2A

Gene list: Volasertib_HepG2/C3A
Volasertib perturbation in HepG2/C3A cell line (Tahoe Therapeutics)
